# KCNK2 knockdown 96h HEPG2

Organism: Homo sapiens
Source: Enrichr library L1000 Kinase and GPCR Perturbations
Set type: genes differentially expressed after knockdown, knockout, mutation or overexpression of the named gene
Resource: https://clue.io/

Up-regulated or higher (300):
RPL10A, FOXF1, RGS7, SLC1A2, GRM7, ONECUT1, LOC92249, DRC4, USP25, SHCBP1L, CRYBA4, SLC5A5, MRPS14, GRM2, DNAJC8, VGLL3, SFI1, GRIK1, POU4F3, PURG, PRPF4, VPS53, LHFPL6, PPP4R4, HAO1,
HCN4, ATP1B2, FANCE, RPS14, RBMY2FP, ZNF695, TOB2, FIRRM, CNTN5, EIF2AK2, HOXD3, CNOT4, MTM1, C14ORF56, TEC, CRHR2, GABRA5, SSH3, METTL2B, CTRB2, IL33R, ADGRE3, GCK, ASCL3, DDX4,
VILL, MRPL13, KIR2DL5A, ZFHX4, HTR4, PLA2G1B, TRIM66, PAX1, TRAP1, ZNF214, MC5R, VAV2, THAP9, GSG1, TRIM26, MARK2, IMPG1, PRAMEF10, UNC13A, TUBA4B, DENND2D, RBM22, RAB28, POLH, CCZ1,
KAT6B, KIR2DL4, RGS9, RBM48, MYO9B, AMELY, TRPC2, ZNF839, LINS1, LOC100131510, RAB2A, AFF4, TRAF6, ALDOB, KLHL35, AKT2, AVPR2, NEK11, STX2, LETM1, KMT5A, FMNL1, FAM182B, ADAM22, BAZ2B,
RAPGEF2, LOC100506571, ZNF668, PPP1R3A, MIP, GALR2, SEMA3D, NR2E1, ZNF254, NFKB2, IZUMO4, PRDM14, TAS2R9, PID1, TNFRSF4, ACOT8, ACTL7A, MYO1E, KCNC3, ADCY2, CELA2B, ANKS1B, GAP43, ZNF7, L3MBTL1,
SIGLEC1, CLPX, FFAR3, KCNQ2, TRAPPC6A, LOC100130741, SETDB1, PTPRT, ZNF322P1, C2orf68, PILRA, CERNA1, CASP10, IFT54, KRT35, KCNIP1, TEX15, DLK2, NOX3, CA7, MECP2, ZFTRAF1, DPF3, FCAR, RDH14,
CPEB3, ZNF550, PLCH1, MTMR3, CNR1, PNLIPRP2, TRAV8-3, TXLNG, UCP3, ATG10, MEP1B, NADSYN1, BLZF1, RBMX2, CXCR5, XIAP, ABI3BP, IL3, ACVR1B, GNAI3, SLC25A3, OPRL1, REL, STRADA, GTPBP2,
ADH5, ALPI, ZNF33B, IFIT2, SLC17A4, BARD1, INO80D, ZW10, DAGLA, HOXC11, MAPK4, GNAT2, KRT24, SAXO6, MYCBP, P2RX2, SUGP1, FGF21, PPFIA1, CCKAR, HSD3B1, ICAM5, RPL7, RDH8, TCF25,
USP27X, GRK4, SLC25A17, ZNF512B, CEBPG, C17orf75, NXF2, KDM5A, EPS15L1, CYLC1, PLCB3, C3AR1, APPBP2, RFX3, PRM1, ZNF471, CTIF, ST3GAL2, ATRX, FAM224A, RPGRIP1L, ZBBX, KPNA1, DHX34, KLK15,
ZFP2, TMEM8B, GOLIM4, PNLIPRP1, ZNF160, LOC100130331, KCNG2, SH2D3A, SLC6A1, MC3R, UBC, APBA1, DYNC2I1, FSHR, SH2B2, ARHGAP26, LOC284244, ENG, NPY2R, SREK1, ZIC4, HMGB3, NCR2, PSEN2, PSG7,
ADAM8, CFAP74, EFEMP2, DLGAP2, RPS28, TP63, ZNF343, SMARCA2, KRTAP2-4, LIN28A, CFAP46, VCPIP1, BBS9, KIF25-AS1, ANO10, HDLBP, RANGAP1, PITPNM3, PLEK, ADCYAP1R1, LPCAT4, AZIN1, PPARA, SLC12A4, SPATA1,
CORT, DNAJC28, CHRND, MYO1F, SLCO1C1, PSG2, DKFZP547G183, ABCB11, WT1-AS, SPI1, KLF13, EIF4E, RPL9, TAPT1, SSTR4, TAF4B, RAD52, SIAH1, SOCS7, AHSA1, CEP152, DYNC1LI2, RFPL3S, SMIM8, BCKDHB

Down-regulated or lower (300):
LRRC75B, PCDHGB5, AVP, INHBE, RXRA, CIAO1, POLR1D, CHRNA9, ABCD4, PREX2, SOX1, SULT1A2, IFNA17, LOC282997, MRM1, MAFK, FILIP1L, IDH1, CAMK2N1, DDR1, KCNC2, DNAJB12, PCCA, C11ORF48, FLJ11710,
AOC4P, ZBTB22, PTPRJ, BPNT1, NPPB, MADD, OR3A2, THAP11, EXTL1, SMAD9, ZC3H4, MRC2, BFSP1, SETMAR, ANAPC1, DRD4, MRE11, PBX2, EEIG1, CPLX2, RALGDS, FN1, TNFRSF21, SLC22A3, CAPN5,
TERF1, EFHC1, CD96, IFNA5, ADAM19, SERGEF, SLC30A5, JAK3, ACHE, CSRP3, OGDHL, TRAF2, HSD17B11, UBXN4, MRPS18A, EDAR, CD8A, GZMH, DCAF11, LZTS1, IARS2, RBM26, MET, ZNF771, NAP1L1,
TRIB1, GNA11, GDF15, MACROH2A2, WDHD1, HOXD9, PFKM, TRPC4AP, NPAS2, MNX1, HTR1D, PHKG2, CACNA1C, CDC123, NFIL3, MTNR1B, PCDHA10, CT62, KRR1, HRH3, HNRNPUL2, DMTN, HMGB1, TMEM248, TPGS2,
SCARB1, ZNF385D, KIF20B, KIR3DL1, CDC25A, ELK4, KRT12, PLEKHH3, CERS2, ZNF157, ATF7IP, OR10C1, CFAP70, PSMD1, DOC2B, HIP1R, ARID4B, GIGYF2, CNGB3, DDX39A, RBM12B-AS1, COL19A1, CABP2, TRPM1, MTMR4,
PPP1R11, SSX7, VDAC2, SRRM1, RARB, AVL9, SNAPC5, TSSC4, SNRPE, HTR6, HNRNPA3P1, GYPE, NFE2L3, EDRF1, ADI1, TCF3, ASAP3, GLRA1, MDFI, SCGN, PTBP3, RENBP, GMPR2, ZNF821, NUP107,
EXOSC9, MEGF6, MYO5A, KAT6A, SNRNP35, IFNA8, CYP2B6, SMAD6, SMAD3, NDRG3, B3GALT5, COPS7B, PTDSS2, BUB3, RRBP1, SULT2A1, COL5A2, LRP1, BRPF1, SCNN1G, IGH, MIA2, ARHGEF10L, SHBG, DAZAP2,
CXCL12, OPRD1, C13ORF41, PPY2P, KLHL25, LOC100127886, KRTAP5-9, EIF1, PIN1, NIPSNAP1, ZBED2, UNC45A, FECH, NOL8, TBX4, GPX2, NKG7, GYPA, PLAUR, MYDGF, BRD7P3, CCDC82, ZNF280A, RIPK2, ZNF75D,
NOS3, LGALS13, ADGRL1, TUBD1, STRA6, DRP2, KIF1C, GTF3C3, SHROOM2, YBX3, BRD2, ZNF41, CXCR3, SGF29, NUDT7, RPL22, MTHFD1, RAD51C, SRRT, PPIF, FAM171A1, GPR31, RNF111, H4C1, RFXAP,
KIF3B, LOC100131532, TUFM, DDX28, NOP14, BTF3, THRAP3, FOXL1, CORO1C, IGF1R, HCN2, FAT1, MROH9, ARHGAP12, SIGLEC8, HOXA4, DGCR11, NAGLU, POU6F1, VPS13D, CYP2C19, NOL9, ABT1, UBR4, KRTAP9-9,
GABRR2, PIWIL1, SC5D, CALCA, SUPT3H, OGG1, RFPL2, TCHH, ASH2L, SLC26A10P, POLG, BPESC1, SPTBN4, UNC93A, CFAP410, HDAC5, WNT8B, KIAA0586, TUBA1A, PHF20, MAP1B, ARHGAP5, DYRK1B, HSD17B14, MGC4859,
CEMP1, SLC22A14, ZBED5, SMAGP, KCTD2, PKP1, SLC17A2, PRKCA, GLB1, AMN, RS1, MAP2K4, KSR1, TTTY2, LINC00472, CACNG1, PCSK6, CYP27A1, DTX4, A4GALT, SLC6A5, MTMR8, MTR, RASA3, LUZP2
